Gene set: 15d bucetin
Species: Rattus norvegicus
Database: Enrichr library TG GATES 2020
Set type: genes differentially expressed in rat or human cells and tissues after a compound
Resource: https://toxico.nibiohn.go.jp/english/

Genes (77):
IGHM LOC501038 Olfml3 Hsdl2 Cpa3 Ptprs Idi1 Gck Otub2 Ugt2b34l1 Echdc1 Pxdn Steap3 Lox Cpb1 Prcp Tsc22d1 LOC102550824 Inhbe Fam89a Simc1 Slc6a6 Cyyr1 Ugt2b1 RT1-S3
Ces1d Eci1 Ptprf Rprm Me1 P2ry2 Ugdh Traf6 Pcsk6 Scd Phgdh Akr7a3 Cidea Aldh1a1 Pklr Pdgfrb Cyp1a1 Lrp3 Frzb Anxa7 Cxcl1 Osbpl3 Isyna1 Slc34a2 Mmp2
Aldh1b1 Ca2 Pla2g2a Fstl1 Micu2 Cyfip2 Parp4 Slc3a1 Pip4p2 Hemgn Abcc3 Tom1l2 Slco1a6 H1f0 Csgalnact1 Golm1 Aldh1a7 Nfe2 Chchd6 Ptp4a3 Cyp1a2 Zcchc7 Prps2 Nampt Glyatl2
Clic2 Gsta3
